Organism: Homo sapiens
Source: Enrichr library LINCS L1000 Chem Pert
Set type: genes differentially expressed after treatment with a drug or compound
Resource: https://clue.io/

Up-regulated or higher (29):
ATP5PD ZNF79 CASKIN2 ZNRF4 C2CD5 ZYX DPY19L2P2 ASRGL1 BHLHE40 ASPN CYP2W1 ATAD2 ZSCAN12 GJD2 ADH5 ZP2 SNCA ACTL7A ADCYAP1 GPRASP3 CFH IMPDH1 ZNF783 ZNHIT2 KNOP1
HCG4B TRIM13 ZNF839 CD81

Down-regulated or lower (3):
NR2E3, BATF, NAXD

Set: CPC017 MCF7 24H-cilnidipine-10.0
